# FOXP3 ACTIVATION HUMAN GSE41087 CREEDSID GENE 1055 UP

Organism: Homo sapiens
Source: ChEA3 benchmark signatures
Content: genes that go up after a single transcription factor is knocked out, knocked down or overexpressed (GEO study)

Genes (244):
SELPLG KIT AKR1C3 TCF7 VSIG1 CMPK2 TNFRSF10A RNF166 CAPG DDIT3 YPEL5 CREBRF PTP4A1 IL9R GPR141 ZC3H12A SNORD1A NELL2 RNF144A MIR29A FOSB LGALS3BP NCF4 CLUHP3 MIR23A
HERPUD1 KRT81 AFDN CACNA2D1 RASGEF1B NIPAL2 DNAJB9 ZBP1 SNORD116-8 DENND11 B3GALT2 RAPGEF2 IFI44L ANPEP HBP1 GSAP KYNU CHI3L1 LAT2 ARRDC2 PRNP RAP1GAP2 IFI6 NDRG1 TRAM2
ZIK1 MX2 PSTPIP2 PLCB2 SUSD1 VAMP2 PLEKHA5 GPR68 ATP1B1 DUSP1 TSC22D3 ZNF805 FHL1 IFITM1 CDC14A OSER1 SQSTM1 HLA-DQB1 APP STX3 PLCG1 FBN1 TSPAN15 EGFL6 SGTB
ARMCX4 TGFBR1 NTRK2 IFIT2 GNAO1 PITPNC1 SPOCK1 ZFP36 GPCPD1 ATP6V0A1 SNORD116-9 PTGER3 GPR146 TMEM229B ZFAND2A SOCS2 GNA15 PBX4 HSD17B14 LTB GPR160 TC2N ANXA3 ARRDC3 THUMPD3-AS1
PON2 AGTRAP CMIP WHAMM CHD7 RENBP ZFP36L2 TNFAIP3 TMX4 CTSH ZNF331 ARL4C ADA2 KLRB1 SIGIRR RASA3 UPP1 PLP2 SMPD3 PIK3IP1 NR4A2 PDE7B CFH MIR24-2 CES3
TXNIP GTSF1 LYZ PAG1 STN1 LINC00528 PRUNE2 HLF LAYN MYADM MT1G PHF1 RRAGD GSTK1 PPP1R15A IL16 CHIC2 COMMD7 TSPAN2 LAPTM4B LRRN3 MMP25 ZNF33B GLUL TSEN54
CD5 MYLIP MB21D2 IFI27 ZDHHC23 AREG HPGDS PAK1 ARL4A NQO1 IFIT3 ARHGAP4 ZMAT3 IFI44 SEMA3A EEIG1 WHAMMP3 RAB30 BEX4 FOSL2 CD37 MOB3B SDR42E1 NRIP1 APOBEC3H
NRP2 PIGA TIMP1 ERMN MX1 PER1 DNAJC12 IL7R VIM AR ARL2BP DNAJB1 CUZD1 ITGAM TIPARP COL5A2 XAF1 ANXA1 NR1D2 PIK3R1 RNASET2 RSAD2 KLF6 KLF10 ZNF394
GOLGA8N MIIP RBPMS JMY KPNA5 IRS2 MID2 MYBL1 FN1 RAB37 ATG14 RASGRP2 KCTD3 DUSP10 IFFO2 RORA MIR142 NUDT14 HLA-DRB4 IFIT1 GOLGA8O TRADD MT1X SNORD59B SNORD59A
KBTBD2 PFKFB3 RFLNB CSRNP1 MBOAT2 HSPA4L FLT3LG OLAH SNX30 SLC14A1 SNTB1 MOAP1 ADAMTS1 SLC30A1 TENT5C TNFSF8 TSPAN32 H1-10 GGTLC1
